Organism: Homo sapiens
Source: Enrichr library LINCS L1000 Chem Pert
Set type: genes differentially expressed after treatment with a drug or compound
Resource: https://clue.io/

Up-regulated or higher (336):
ASIC2 NUBP2 NREP ANK1 FGF5 C11ORF48 CCND1 TBC1D9 CCDC186 CAPN11 AURKA PTK2B RAC2 HDAC6 ACAP1 ARHGAP35 CENPI CD93 MEST AMDHD2 ATP5F1D PRCP DNAI2 ATAD2 BCL11B
BAP1 HNF4G CETN1 AKR1B1 SMG7-AS1 ANKRD10 APOC1 FBXL6 ALDH3A1 RNMT C5 TAF4 BAG4 CRAT SUB1 CA12 CCR9 LRRC15 DICER1 GRN FN1 CALU AK2 CDH15 ACO2
KXD1 ATG4B MYOZ2 AKAP8L NPHS1 C3orf52 NOTCH1 ABCA1 CRABP1 APPBP2 HSP90B1 GJB3 AKAP9 STIMATE NUDT21 BSPRY TMEM258 SLC25A13 TBC1D1 KANSL2 CDKL5 DSN1 DNTTIP2 CNTN1 EN1
AHNAK ADAMTS7 EPB41L1 NUSAP1 HADHA GPR22 GLRA3 ANKRA2 CALR FBLN1 BDKRB2 ZC3H7B LOXL1 DLGAP4 HNRNPM E2F3 ALMS1 CRKL ABCA4 ABCA2 ELOVL2 ABCA5 HLF GABRB3 CD207
ABCF2 TCP11L1 PDE4DIP LMCD1 BIK ARHGEF3 PSMB8 GPR107 CEACAM1 AASS CPS1 TACSTD2 HIGD1B FOXJ2 PAX4 P4HTM PLCE1 SPAG7 HTRA1 CCL5 FGA ESR1 CDK5R1 AMT ATP5MJ
ALDH7A1 TRAPPC11 BCAN APOF CHD8 GHR PPP2R5B ERG WASHC3 FAM168B CACNA1I GPRASP3 ATP11A DKFZP434A062 SH3BP5 EDEM3 SFI1 PPARG CRB1 EP300 ANKFY1 ANXA4 POP4 LYRM1 ANGPTL2
APOO AAK1 B9D2 ARL4D GNAS FZD3 ADCYAP1 CXCL11 JPT2 ARHGAP33 DNAH6 ACACA ATP13A3 MRPL11 SPACA9 SLC37A4 DCLK1 CD44 CSF2RA TMEM50B SMYD3 TMEM97 RITA1 ETAA1 COL11A2
CACNG5 LAMB4 CLCNKB CEP76 RHOV CASP6 B3GALT1 CD6 CENPC CTTN CTF1 JUN BCLAF1 HSPH1 RNF167 PPID DYNLT1 NABP1 CTBP1 CDKN1C NKAPD1 SYNGR3 CBLB CHRNA9 AMACR
PPIL2 CEP97 DBH HDC UBE3B PTPN22 LAP3 PKP3 ART1 ALDOB TBKBP1 CALM3 DPM2 ARHGAP28 MAP3K7 DMD ABCD3 MAGEB2 MYLK CUL9 FOXF1 ERGIC3 CELF3 ITGA2 APOA1
ASB4 GLP2R HCG4B CYLD EHMT1 DERA CFH CIRBP HIGD2A CPD CRIM1 NMT1 CLN3 AKAP13 NOX4 POU5F1P4 HBB CDHR1 EIF2B3 MIA2 ZNF586 CAV2 XK TLCD3A STX1A
EML3 EPS8L1 SLC19A4P CNMD HSPB1 CCDC59 GORASP2 FAIM C11orf71 PTMA NOP16 CAPN10 HNRNPA3 CALD1 CD81 RETREG2 BTD PHGDH ANKRD12 ADAM11 ADCY2 FBL PPIB HOXB8 TRAPPC3
ABAT ELOC CYP4B1 CASKIN2 SLC35F6 ERLIN1 CA14 RFC2 FDFT1 EDA APEH CYTH1 IGF2R KLF3-AS1 GTF2E2 LOC389906 ILK REG1CP CCT8 TFDP2 ADH5 AMZ2 EPOR CA4 CDK5
CDC40 CCL25 SIRT3 MELK APOE SLC2A6 PTPRC ATN1 ASMT WSB1 CLOCK CNTNAP2 IQGAP1 CACNA1G FBP1 PRKAG2 BNC2 ETV2 MBOAT7 NOX5 KLHL21 HOXA11 AQP8 CAT CRELD2
C1QA BTN2A2 HEMK1 NUP62 ADRA2A NPFF CEP72 ESYT1 HCFC2 ADAMTS8 FSCN1

Down-regulated or lower (145):
ABAT, ABCE1, ABR, ACADL, ACKR3, ACOT7, ACOX1, ACSL3, ADSL, AGGF1, ALDOA, ALG8, ANAPC5, ARF1, ARHGEF18, ARID3B, ARL4A, ARL6IP4, ART3, ASS1, ATF7IP, ATP5PD, ATP6V1G1, ATP8B2, ATRN,
AUP1, BAD, BAIAP3, BAZ2A, BCAT1, BCL6, BCS1L, BNIP3L, BRD4, BTF3P11, C3orf36, CAPNS1, CASP3, CBX8, CCDC30, CCN2, CCPG1, CCT7, CD164, CD24, CD27, CD3E, CDC14A, CDC25C, CHAT,
CHST3, CISD1, CLEC1B, CLIC4, CLUL1, CMPK1, CNOT4, COPB2, CPNE3, CRYBB1, CSNK2A1, CTNNA1, CUL1, CYLC1, DBN1, DCAF16, DDX18, DDX27, DDX3X, DDX47, DENND3, EFCAB14, EGFR, EID1, ELAVL2,
ENC1, FGF2, FOXM1, FZD7, FZD9, FZR1, GABRQ, GAL, GPR161, HBS1L, HESX1, HIVEP2, HS3ST1, HSPA13, HUS1, IDH3A, IDUA, IFT122, IFT74, IKBKE, IL1R1, IL27RA, IL6, IRF5, ITFG1,
JADE2, JMJD6, KAZALD1, KLK13, KRT85, LMX1B, LPGAT1, MACF1, MAPKAPK2, MTCL1, NAV2, NRCAM, NUP210, P2RY14, P2RY2, PAFAH1B3, PAICS, PCM1, PLXND1, PREPL, PRPF40A, PSMG1, PTK2, PTPN6, PUM2,
RACK1, RBCK1, SESN1, SLC22A1, SLC29A1, SLC3A2, STAP2, STXBP1, TALDO1, TANC2, TOR1AIP1, UTP25, YRDC, ZMYM2, ZNF783, ZNF787, ZNF79, ZNHIT2, ZNHIT3, ZNHIT6

Set: CPC006 VCAP 6H-BRD-K92317137-10.0
